Organism: Mus musculus
Source: Enrichr library RummaGEO DrugPerturbations 2025
Set type: genes differentially expressed after treatment with a drug or compound
Resource: https://rummageo.com/

Up-regulated or higher (1262):
4833439L19Rik, Abcb5, Dcc, Abcf2, Abcg2, Abcg4, Abhd11, Abhd17c, Abitram, Acod1, Acox2, Acp3, Acp7, Actr1a, Actr1b, Ada, Adamts4, Adamts1, Adap1, Adgra1, Adgrl1, Adora1, Adpgk, Adrm1, Aen,
Afdn, Afg2b, Agfg1, Agfg2, Aggf1, Agtr1a, Ahctf1, Aim2, Akap13, Akirin1, Akr1b1, Alcam, Aldh3a1, Alg1, Alg3, Alkal2, Alpl, Als2, Amigo2, Angpt1, Ankib1, Ankrd52, Ankrd9, Anxa1, Aoc2,
Aoc3, Ap1m2, Ap2a1, Aplp2, Aqr, Arfgef3, Por, Arhgap44, Arhgdib, Arhgef10, Arhgef16, Arhgef28, Arhgef3, Arih2, Armc8, Armc9, Arrdc4, Asb1, Asb2, Asb6, Asprv1, Atf3, Atf6b, Atg16l1, Atg2b,
Atg9b, Atic, Atm, Atp10a, Atp11a, Atp13a4, Atp1b1, Atp1b3, Atp2a2, Atp2b1, Atp6v0a2, Atp6v0c, Atp6v1c2, Aunip, Aurka, Axdnd1, B4galt3, B4galt5, Bak1, Bard1, Barx2, Batf3, Baz1a, Bbln, Bccip,
Bcl2l15, Bcl6, Bdh2, Bdp1, Becn1, Bicc1, Bid, Blnk, Bltp2, Bmp2k, Bola3, Bop1, Bpgm, Bpifb1, Bpnt1, Bri3bp, Brix1, Brwd1, Bst1, Btbd10, Btnl9, Bub3, Bud23, Bysl, C1s1,
C2cd2, Ca2, Caap1, Cab39, Cacna1i, Cacna1s, Cacybp, Calr, Capn15, Card11, Casp8ap2, Castor2, Casz1, Cbfa2t3, Ccdc116, Ccdc117, Ccdc126, Ccdc190, Ccdc194, Ccdc25, Ccdc33, Ccdc69, Ccdc71l, Ccdc86, Ccl2,
Ccl20, Ccn2, Ccn3, Ccnd1, Ccnd3, Ccne1, Ccrl2, Cct6a, Cct8, Cd14, Cd24a, Cdc25a, Cdc34, Cdc6, Cdca5, Cdca7, Cdca8, Cdh17, Cdhr1, Cdipt, Cdk1, Cdon, Cdr2, Cds1, Cdv3,
Cdyl2, Ceacam16, Cebpd, Celf1, Cemip2, Cep104, Cep126, Cep43, Cep55, Cerk, Cfb, Cfl1, Chchd2, Chchd7, Chd1, Chd7, Chi3l1, Chit1, Chn1, Chn2, Chpf, Chst2, Chsy1, Chuk, Ciapin1,
Cinp, Cisd1, Cited4, Ckap2l, Clasp1, Clba1, Clcn7, Cldn1, Cldn23, Cldnd1, Clec16a, Clint1, Clns1a, Clock, Clptm1l, Cluh, Cmpk2, Cnbp, Col11a2, Col15a1, Col8a1, Col9a3, Colgalt2, Coprs, Cops3,
Cops8, Coq10b, Coq3, Cox18, Cped1, Cpsf2, Cracdl, Crb2, Crispld2, Crk, Crnkl1, Cs, Csf1, Csf2, Csf2rb, Csf3, Cspp1, Csrnp1, Cstf1, Ctnnb1, Ctps1, Ctse, Ctsw, Cwh43, Cxcl16,
Cxcl9, Cyc1, CYP21A2, Cyp26b1, Cysltr1, Dact3, Dbr1, Dcaf13, Dcaf7, Dctpp1, Dcun1d4, Ddah1, Ddit4l, Ddx18, Ddx21, Ddx24, Ddx31, Decr1, Denr, Dgat2, Dgke, Dhrs3, Dhx29, Dhx33, Dhx37,
Diablo, Dicer1, Dlc1, Dlk2, Dlx4, Dmxl2, Dnaaf5, Dnah5, Dnaja1, Dnaja4, Dnajb11, Dnajb5, Dnajc11, Dnajc2, Dnajc8, Dnase1l3, Dnhd1, Dock11, Dot1l, Dpep1, Dpf1, Dph2, Dpp9, Dpy30, Drc7,
Drg2, Dsg3, Dsg4, Dtwd1, Dusp12, Dusp14, Dusp3, Dusp4, Dysf, E2f1, Eaf1, Ecsit, Edem3, Edn1, Eeig1, Efcab9, Efna3, Efr3b, Eftud2, Ehf, Eif1ad, Eif2ak1, Eif2ak2, Eif2b3, Eif2s1,
Eif3b, Eif4a3, Eif4ebp2, Eif4g1, Eif5a, Eif6, Elavl1, Elmo2, Eme1, Eml4, Emp3, Emsy, Enah, Enc1, Enoph1, Enpp1, Enpp4, Entpd3, Entr1, Epgn, Epop, Eppk1, Eps8l3, Ercc8, Eri1,
Errfi1, Etnk2, Ets2, Exo1, Exosc1, F13a1, Faah, Faap24, Fam107a, Fam107b, Fam117a, Fam169a, Fam185a, Fam20b, Fam222b, Fam53b, Fam98a, Fanca, Fas, Fat2, Fbln5, Fbxl18, Fbxo28, Fbxo33, Fbxo45,
Fem1a, Fen1, Fgfr1, Fktn, Flt1, Fos, Fosb, Foxa1, Foxf1, Foxj1, Foxk2, Foxm1, Foxn1, Foxred1, Frk, Frmpd1, Fryl, Fscn2, Fst, Fxyd2, G3bp2, Gabrp, Galnt3, Garem1, Gart,
Gas2l3, Gas7, Gbf1, Gch1, Gclc, Gcnt1, Gcsh, Gde1, Rgs16, Gdnf, Gdpd5, Gemin5, Gemin6, Gfi1, Gfm1, Ggct, Glipr1, Glul, Cycs, Gmppb, Gna11, Gng3, Gnl3, Gnmt, Golga7, Gpaa1,
Gpat4, Gpd1l, Gpm6b, Gpn1, Gpn2, Gpr137b, Gpr152, Gpr153, Gpr160, Gpr3, Gpr87, Gprin3, Gps1, Gramd1b, Grhl1, Grhl3, Grm1, Grwd1, Gtf2e1, Gtf3c4, Gtpbp1, Gtse1, Gsr, Gxylt1, H1f1,
H2ac1, H3c13, Haspin, Havcr2, Hcar2, Hccs, Heatr1, Hdc, Helb, Helq, Helz2, Herc2, Herc3, Hipk2, Hivep2, Hk2, HLA-DOA, Hmbs, Hnf1b, Hp, Hsd11b1, Hsd17b7, Hsf5, Hsp90aa1, Hspa14,
Hspa4, Hspbp1, Hspd1, Hunk, Hyou1, Icam1, Icmt, Idh3a, Ido1, IFI27L2, Ifi35, Ifi44l, Ifnar2, Ifngr2, Ifrd2, Ift54, Igf2bp1, Igsf11, Ikbke, Il13ra1, Il15ra, Il17f, Il17rd, Il18rap, Il1a,
Il1b, Il21r, Il24, Il2rb, Inafm2, Inhba, Inhbb, Inip, Ints15, Ipmk, Ipo13, Iqcn, Iqgap2, Irs1, Irx2, Iscu, Itgb2, Itpr1, Itprid1, Itpripl2, Ivns1abp, Jag1, Jagn1, Jazf1, Kbtbd8,
Kcnab1, Kcnc3, Kcnj12, Kcnj14, Kcnk6, Kctd13, Kctd5, Kdf1, Kif24, Kif26b, Kif3b, Kitl, Klhdc10, Klhdc7a, Klhl11, Klhl3, Kmt5a, Knop1, Kpna1, Kpnb1, Krr1, Krt16, Krt17, Krt20, Krt80,
Kti12, L3mbtl2, L3mbtl3, Lacc1, Lactb, Lamp1, Lamtor2, Larp1, Lbhd1, Lcn2, Lct, Letm1, Lif, Lifr, Lig4, Limch1, Limd1, Limk1, Lin54, Lmtk2, Lpcat1, Lrfn1, Lrmda, Lrp11, Lrrc59, Lrrc8b,
Lrrn4cl, Lsm1, Ltb, Ltb4r2, Ltf, Ltv1, Ly6d, Ly6e, Lyar, Lypd6b, Mab21l4, Macir, Madcam1, Magohb, Mak16, Mal2, Man2a1, Manf, Map3k7, Mapkap1, Mapkapk5, Marcks, Marcksl1, Mars2, Mast2,
Mat2a, Mboat2, Mcm2, Mcm3, Mdn1, Med1, Med10, Med18, Med19, Med27, Med28, Med6, Med8, Megf10, Mettl13, Mettl16, Mfap3l, Mfn2, Mfsd2a, Mgat4a, Mgst1, Micos10, Mims2, Mindy3, Mis12,
Mis18a, Mitd1, Mlf1, Mlf2, Mlxip, Mlxipl, Mmp10, Mmp13, Mmp15, Mmp24, Mmp9, Mon1a, Morc3, Mphosph10, Mrpl10, Mrpl16, Mrpl18, Mrpl20, Mrpl22, Mrpl36, Mrpl37, Mrpl41, Mrpl42, Mrpl44, Mrps10,
Mrps11, Mrps12, Mrps17, Mrs2, Mtf1, Mthfs, Mto1, Muc1, Muc20, Muc4, Myb, Mybl1, Mybl2, Mybph, Mycl, Myo10, Myo19, Myo1d, Myo5b, Myom2, Naa20, Naa25, Naa60, Nadk, Nagpa,
Nanos1, Nasp, Ncbp1, Ncbp2, Ncf4, Nckipsd, Ndrg2, Ndufa10, Ndufaf4, Neurl3, Nfatc2ip, Nfkbia, Nfkbid, Nfkbiz, Ngfr, Nhp2, Nhs, Nifk, Nip7, Nipa2, Nkain1, Nlrp10, Nod2, Nog, Nol10,
Myc, Nol6, Nol9, Nolc1, Nop2, Nop56, Nos1ap, Nos2, Nphs2, Nploc4, Nppb, Nr4a3, Nrbf2, Nrep, Nrg1, Nrgn, Nrip1, Nrp1, Nsl1, Nt5c2, Ntn1, Nts, Nubp2, Nudt14, Nuf2,
Nup42, Nup50, Nup93, Nus1, Nxt1, Odc1, Ogdh, Opa3, Orai1, Orc1, Orc2, Otud6b, Oxr1, P2rx7, P2ry2, P2ry6, P3h2, Padi1, Pafah1b2, Palb2, Panx2, Pag1, Parm1, Pax5, Paxip1,
Pcdh12, Pcgf6, Pcnx3, Pcolce2, Pcsk6, Pcsk7, Pde12, Pdgfc, Pdia3, Pdlim4, Pdxk, Pdxp, Pea15a, Pfkfb3, Pgam5, Pglyrp1, Pgp, Pgs1, Phyhipl, Pigq, Pigr, Pih1d2, Pik3ap1, Pik3cb, Pik3r1,
Pik3r6, Pilra, Pim2, Pinx1, Pip5k1b, Pipox, Pisd, Pitpnb, Piwil2, Pla1a, Plac1, Plag1, Plagl1, Plaur, Plbd1, Plce1, Plekha3, Plekha6, Plekhh1, Plekhs1, Pno1, Pnoc, Pnpla3, Polb, Polr1a,
Rpa2, Polr1e, Polr2g, Polr2l, Polr3a, POM121C, Pomp, Popdc2, Postn, Pou2f2, Ppa1, Ppat, Ppfia1, Ppfibp2, Pphln1, Ppif, Ppil4, Ppm1g, Ppp1r12b, Ppp1r3b, Ppp2ca, Ppp2cb, Ppp2r1b, Ppp2r5b, Ppp5c,
Pprc1, Pptc7, Prag1, Prdm4, Prdx5, Prelid3b, Prelp, Prex1, Prickle1, Prkar2a, Prkcg, Prkrip1, Prkx, Prpf4, Prrc2a, Prss12, Psd3, Psma3, Psma4, Psma6, Psmb2, Psmb3, Psmc2, Psmc4, Psmd1,
Psmd11, Psmd12, Psmd13, Psmd14, Psmd8, Psme3, Ptges2, Ptges3, Ptgs2, Ptp4a3, Ptpn13, Ptprj, Pwp1, Pwp2, Pwwp3b, Pxdn, Pmp22, Pycr2, Pygm, Qrsl1, Rab11fip4, Rab15, Rab32, Rab5a, Rab5c,
Rac2, Rad54b, Radx, Rae1, Ralgps2, Ranbp1, Ranbp17, Rangap1, Rapgef5, Rassf10, Rassf9, Rbbp6, Rbm19, Rbm28, Rbm34, Rbm38, Rbm47, Rbmx2, Rcan1, Rcc1, Rdx, Recql, Relt, Reps2, Rexo2,
Rfc3, Rfk, Rflnb, Rgs5, Rhpn2, Riox1, Riox2, Rnd2, Rnd3, Rnf111, Rnf128, Rnf145, Rnf181, Rnf182, Rnf213, Rngtt, Rnpep, Ror1, Rp1l1, Rpa1, Rpn1, Rragd, Rras2, Rrm2, Rrn3,
Rrp12, Rsad2, Rtn2, Rtn4ip1, Rtn4rl1, Rybp, S100a8, S1pr1, Sacs, Sae1, Samd12, Samd4b, Sar1a, Satb1, Sbk1, Sbk2, Sbk3, Sbno1, Sbsn, Scaf4, Scn5a, Scnn1a, Sdad1, Sdc1, Sdf2l1,
Sec13, Sec23b, Sec23ip, Selp, Sema3c, Sema4f, Sema6a, Sema7a, Senp1, Senp2, Senp3, Senp5, Sephs2, Septin11, Serpine2, Serpini1, Setd1a, Sfrp1, Sft2d1, Sgf29, Sgk1, SGO2, Sgsm1, Sh2d1a, Shisa2,
Shisa4, Shisa7, Shkbp1, Shld3, Shpk, Sigmar1, Sik1, Sik2, Sir2l1, Six4, Slain2, Slc10a6, Slc11a2, Slc12a2, Slc12a5, Slc15a2, Slc16a10, Slc16a2, Slc16a6, Slc20a1, Slc20a2, Slc22a23, Slc25a15, Slc25a16, Slc25a22,
Slc25a25, Slc25a32, Slc25a44, Slc26a9, Slc28a3, Slc2a6, Slc31a2, Slc35b1, Slc35c1, Slc35d1, Slc39a10, Slc39a4, Slc45a3, Slc4a4, Slc61a1, Slc9a4, Slco2a1, Smagp, Smg7, Smg8, Smpd4, Smu1, Smyd5, Snap29, Snapc1,
Sned1, Snf8, Snrnp40, Snrpa1, Snx11, Snx19, Sod2, Son, Sort1, Sox21, Sp100, Spata2, Spats2l, Spib, Spns2, Sprtn, Spryd4, Spsb4, Sptb, Srm, Srpk1, Srprb, Ssu72, St6galnac4, Steap3,
Steap4, Stip1, Stk16, Stk35, Stk4, Stmn4, Ston2, Stra6, Strap, Stx6, Sulf2, Sumf1, Susd4, Suv39h1, Svip, Sync, Synj1, Syt13, Syt16, Syt2, Syt7, Syvn1, Szrd1, Tacstd2, Taf10,
Taf5l, Tagln2, Tamm41, Tax1bp1, Tax1bp3, Tbc1d30, Tbl3, Tc2n, Tcf7, Tchh, Tdg, Tedc1, Tent5b, Tesk1, Tex30, Tfcp2l1, Tfdp1, Tgfbr2, Tgfbr3, Tgfbrap1, Tgm1, Thap12, Thbs3, Them6, Thsd4,
Tigar, Timcc, Timm17a, Timm29, Timm8a1, Tinagl1, Tipin, Tlcd4, Tle3, Tlr2, Tlx3, Tm4sf5, Tmed10, Tmed8, Tmeff1, Tmem109, Tmem129, Tmem147, Tmem150a, Tmem158, Tmem176a, Tmem176b, Tmem183a, Tmem185b, Tmem229b,
Tmem248, Tmem50b, Tmem72, Tmem97, Tmod3, Tmprss4, Tmsb4x, Tmtc2, Tnf, Tnfaip1, Tnfaip3, Tnfrsf19, Tnfrsf21, Tnfrsf9, Tnfsf13, Tnfsf15, Tnik, Tnxb, Tomm22, Tomm40, Tomm40l, Tomm5, Tomm70a, Topbp1, Topors,
Tor1aip2, Lcp1, Tppp, Tprg1l, Tpst1, Traf3, Traf7, Traip, Trak2, Trappc10, Trio, Trmt44, Trmt6, Trmt61a, Trnp1, Tsfm, Tsn, Tspan1, Tspan13, Tspan33, Ttc7b, Ttll11, Ttn, Tuba1a, Tuba1b,
Tuba1c, Tubb4b, Tubb6, Tubgcp6, Tusc2, Twf1, Twsg1, Txn2, Txndc2, Txnrd1, Uba2, Ubap2, Ube2f, Ube2g2, Ube2k, Ube2l6, Ube2ql1, Ublcp1, Ubqln2, Uchl5, Ufsp1, Uhmk1, Umps, Unc45b, Upk2,
Upk3b, Uqcrq, Urb1, Urb2, Uso1, Usp12, Usp18, Usp24, Usp39, Usp42, Usp43, Usp48, Usp7, Uspl1, Utp18, Utp20, Vangl2, Vcp, Vma12, Vsir, Vtcn1, Vwa2, Vxn, Wars1, Wdr43,
Wdr75, Wfdc8, Wnt11, Xaf1, Xpo5, Xpo6, Rad51, Yars2, Ykt6, Yrdc, Ythdc2, Ythdf1, Ywhab, Ywhah, Zbed4, Zbtb34, Zbtb39, Zc3h12a, Zc3h8, Zcchc10, Zdhhc23, Zdhhc3, Zdhhc8, Zfp106, Zfp142,
Zfp664, Zfpm2, Zg16, Zmynd19, ZNF280B, Znhit3, Znrd2, Zswim1, Zswim5, Zwilch

Down-regulated or lower (1145):
Abcc3, Abcc5, Abcd4, Abhd18, Abhd4, Acadm, Acadsb, Acat1, Accs, Acd, Ace, Ackr3, Acp2, Acp6, Acsf2, Acsf3, Acsl6, Actr8, Acvrl1, Acyp1, Adam11, Adam15, Adam19, Adamts6, Adcy7,
Adgrg1, Adgrg3, Adgrl2, Adh5, Adh7, Adm, Adnp2, Afap1l2, Aga, Agap2, Agl, Agpat2, Agpat4, Agrp, Ahnak, Ahnak2, Ajm1, Ak5, Akap7, Aldh16a1, Aldh18a1, Aldh1b1, Aldh5a1, Aldoa, Aldoc,
Amigo1, Angptl2, Ank, Ankhd1, Ankmy2, Ankrd28, Ankrd37, Ankrd55, Ano1, Ano8, Ano9, Anxa11, Anxa2, Anxa5, Anxa7, Aox1, Ap1g2, Ap3s1, Ap4m1, Ap5s1, Apcdd1, Aph1a, Appl1, Appl2, Arb2a,
Arfgap3, Arhgap12, Arhgap18, Arhgap33, Arhgap9, Arhgef11, Arhgef15, Arhgef2, Arhgef40, Arhgef9, Arl14ep, Armcx4, Arnt, Arrb1, Arrdc1, Arrdc3, Arsa, Asah1, Asap1, Asap2, Bnc1, Asns, Asph, Atf4, Atf5,
Atg10, Atg14, Atp2c2, Atp5f1a, Atp6v0a1, Atp7b, Atp8b2, Atraid, B3glct, B3gnt3, B4gat1, Bbs2, Bcam, Bckdha, Bcl11a, Bcl2l2, Bfar, Bicral, Bin3, Bloc1s6, Bmp1, Bnip3, Bnip3l, Borcs8, Bphl,
Bspry, Btbd2, Btbd3, Btd, Btg1, Btrc, C1qtnf1, C1qtnf6, Ca5b, Ca9, Cables1, Calcoco1, Camk2b, Camk2d, Camta1, Capn7, Card6, Casp6, Cast, Cav1, Cblb, Cbln3, Cbx7, Cc2d2a, Ccdc120,
Ccdc82, Ccn4, Ccn5, Ccng2, Ccni, Cd109, Cd300lb, Cd99l2, Cdc25c, Cdc42ep2, Cdk14, Cdk20, Cdkn1b, Cdt1, Cenpp, Cenpt, Cep15, Cers3, Cfap57, Cfap97, Chac1, Chchd5, Chd9, Chdh, Chga,
Chrnb1, Chst12, Cilp2, Cimip2b, Ckb, Clcn3, Cldn7, Cln3, Cln6, Clybl, Cmtm3, Cnih1, Cnppd1, Coa4, Cobll1, Cog6, Col16a1, Col18a1, Col24a1, Col4a5, Col4a6, Col6a1, Col6a2, Colgalt1, Commd10,
Cope, Copg2, Copz2, Coro6, Cox20, Cox7a2l, Cpe, Cplane1, Cplx2, Cpne2, Cpt1a, Cpt1c, Crbn, Creb3l2, Creld1, Crppa, Crtc1, Cryl1, Cryz, Cryzl1, Csnk1a1, Ctc1, Ctdsp1, Scp2, Ctdsp2, Cth,
Ctnna1, Ctnnal1, Ctsh, Cttnbp2nl, Ctxn1, Cul7, Cyb561a3, Cyb5a, Cybc1, Cyld, Cyp1b1, Cyp20a1, Cyp24a1, Cyp39a1, Dagla, Dbndd2, Dbp, Dbt, Dcaf11, Dcp1b, Dcps, Dctn4, Ddhd2, Ddx17, Ddx19b,
Decr2, Dele1, Dennd4b, Dennd6a, Deptor, Dgka, Dglucy, Dhh, Dhrs9, Dlg5, Dap3, Dll4, Dmtn, Dnajb4, Dnajc18, Dnase1l1, Dnase2a, Dock9, Dph7, Dpy19l3, Dpysl2, Dram2, Dsc2, Dse, Dvl2,
Dym, Dync1li2, Dync2li1, Dyrk1b, Dzip1, Ebpl, Echdc3, Ecscr, Eef1a1, Efcab3, Efna1, Efna4, Efnb1, Egln1, Egln3, Egr1, Egr3, Eid1, Eif2a, Eif4b, Eif5a2, Ell3, Elmo3, Elp3, Emp2,
Eno2, Enox2, Epb41l4a, Epc1, Epg5, Epha1, Epha4, Ephb6, Epm2a, Epsti1, Erc2, Ercc1, Erlec1, Ern1, Ero1a, Esr1, Esrp2, Esyt1, Etfrf1, Evc, Evi2a, Exoc7, Eya1, Eya2, Ezh1,
Fads1, Fads3, Fah, Fam110c, Fam114a1, Fam120c, Fam131a, Fam149a, Fam149b, Fam162a, Fam168a, Fam241b, Fars2, Fat1, Fbh1, Fbln2, Fbxl12, Fbxl20, Fbxl3, Fbxl8, Fbxo31, Fech, Fermt1, Fes, Fez2,
Fgd6, Fgf11, Fggy, Fhdc1, Fhip1a, Fhl3, Fhod1, Fkbp7, Flna, Flot1, Flt3l, Fmn1, Fmnl3, Fn1, Fnbp1, Fnbp1l, Foxd2, Foxl1, Foxo1, Foxp1, Frg1, Frmpd2, Fstl3, Fundc2, Fuz,
Fxyd5, Fzd6, G6pc3, Gaa, Galnt1, Galnt15, Gamt, Ganc, Gapdh, Garin1b, Gatd1, Gatm, Gbe1, Gdi1, Ggact, Ggh, Galt, Ghdc, Ghitm, Ghrl, Gipc2, Glb1, Glg1, Glmp, Glt8d1,
Glud1, Gmip, Golph3l, Gpnmb, Gpr146, Gprasp3, Gpsm2, Gpt2, Gpx8, Grb7, Grhpr, Gsdmd, Gsn, Gstz1, Gyg1, Gys1, Gzf1, H13, H1f0, H1f2, H2ac25, H3c1, H3c13, Hacl1, Hadh,
Hapln2, Hax1, Hbegf, Hcfc1r1, Hdac11, Hdac7, Hebp2, Herpud1, Hexb, Hhat, Hhipl1, Hip1, Hmbox1, Hmg20a, Hmgxb4, Hoxa2, Hps1, Hpse, Hr, Hs1bp3, Hs2st1, Hsd17b10, Hspa1a, Hspa9, Hspb7,
Htra1, Hyal1, Dap, Iars1, Ica1, Idh1, Idh3g, Ids, Idua, Ift172, Ift25, Ift52, Ift80, Ift88, Igf2r, Igfbp4, Igip, Il11ra1, Il12rb1, Il17re, Il18, Il1r1, Il22ra1, Il2rg, Il6ra,
Impa2, Impact, Ing2, Ino80c, Inpp5e, Inpp5j, Inpp5k, Ints12, Ints3, Ints9, Invs, Isg20, Ist1, Itga3, Itga6, Itga7, Itgb4, Itgb6, Itpr2, Itprip, Izumo4, Jade1, Jak3, Kank3, Kat6b,
Kcnn1, Kcnrg, Kdelr3, Kdm3a, Khnyn, KIAA1217, Mpp1, Kif21b, Kif2a, Kirrel1, Kiz, Klf2, Klf5, Klf9, Klhdc1, Klhl26, Klhl33, Klk10, Krabd3, Krcc1, Krt13, Krt15, Krtcap2, Ksr2, Kxd1,
L1cam, Lama5, Lamb1, Lamc1, Lamc2, Ldha, Ldhb, Ldhd, Letm2, Lgals3, Lhfpl1, Limk2, Lix1l, Lman1l, Lmntd2, Lmo1, Lonp2, Loxl3, Loxl4, Lpcat2, Lrp1, Lrrc27, Lrrc61, Lrrc8d, Lrrc8e,
Lrrcc1, Lrrk2, Ltap1, Ltbp1, Ltbp4, Lurap1, Lxn, Maged2, Maml3, Man2b1, Map1lc3b, Map3k20, Map3k5, Mapk3, Mapre2, Masp1, Mast3, Matn2, Mau2, Mbd1, Pcm1, Mbd6, Mblac2, Mbtps1, Mcam, Mccc1,
Mccc2, Mcee, Mcl1, Mcoln3, Mcub, Mdfic, Mecom, Meis1, Meis2, Mertk, Mettl27, Mettl3, Mettl8, Mettl9, Mfge8, Mgst3, Mical2, Micu2, Mims1, Mindy1, Mindy2, Mip, Mkrn2, Mmp11, Mmp14,
Mnmip1, Mob3a, Mocs1, Mppe1, Mr1, Mrgpre, Mrpl24, Mrps16, Mrtfa, Mms19, Msh3, Msi1, Msln, Msra, Mta1, Mthfd1l, Mthfd2, Mtmr11, Mtmr14, Mtmr6, Mtrf1, Mtss1, Mturn, Mxd4, Mycbp2,
Myo1h, Myof, Nab2, Nadsyn1, Naga, Naglu, Nap1l1, Narf, Nars1, Natd1, Naxe, Ndrg1, Ndst2, Nedd4l, Nek1, Nek3, Nek7, Nek8, Nfatc1, Nfatc2, Nfia, Nfil3, Nfix, Ngef, Ngly1,
Nhej1, Nicn1, Nlrc5, Nlrx1, Nnt, Nono, Notch2, Notch3, Notch4, Npm1, Npr2, Nptx1, Nqo1, Nr3c1, Nr3c2, Nsa2, Nudt13, Nudt21, Numbl, Nupr1, Nxph4, Olfml2b, Osbpl1a, Osbpl9, Osgep,
Osgin1, Oxa1l, Oxsr1, P3h1, P3h4, P4ha1, P4hb, Pacsin1, Padi4, Pafah1b3, Paip2, Palld, Papss1, Paqr7, Parp16, Parp2, Parp4, Pbxip1, Pcbp2, Pccb, Pcdhb14, Pcdhb15, Pcdhgc3, Pck2, Pcmtd1,
Pcmtd2, Pcolce, Pcyt1b, Pdcd4, Pde4a, Pdgfra, Pdha1, Pdk1, Pdlim2, Pdlim5, Pdpr, Peak1, Pear1, Pfkm, Pfkp, Pgam1, Pgap6, Pgk1, Pgls, Pgm1, Phactr1, Phc1, Phyhd1, Pi4kb, Pias3,
Piezo2, Pigq, Pik3c3, Pik3ip1, Pik3r2, Pink1, Pip4p1, Pkm, Pak1, Pkn1, Pkn3, Pla2g7, Plcd1, Pld1, Pld2, Plekhn1, Plod2, Plp2, Plpp2, Plpp5, Pls1, Plxna3, Plxnb1, Pnrc1, Pold4, Poli,
Polm, Pomt1, Pon3, Porcn, Pou6f1, Ppp1r18, Ppp1r9a, Ppp2r3a, Ppp3cb, Ppp3cc, Ppp6r2, Prdx2, Prdx4, Prelid1, Prelid2, Mbp, Prkab2, Prkar2b, Prkca, Prkd3, Prkra, Prm1, Prob1, Prom2, Prss16,
Prss8, Prxl2a, Prxl2c, Psat1, Pskh1, Psrc1, Ptch1, Tep1, Ptges, Pgf, Ptgr3, Ptk2b, Ptpdc1, Ptpra, Pus3, Pxdc1, Pxylp1, Pycr1, Qsox1, Qtman, R3hcc1, R3hdm2, Rab2b, Rab34, Rab3gap2,
Rab6b, Rabggtb, Rad51d, Rangrf, Rap1gap, Rara, Rasa4, Rassf5, Rbfox2, Rbl2, Rbm3, Rcbtb1, Rcbtb2, Rcor3, Rdh14, Reck, Reep4, Rem2, Rfxank, Rgs11, Rin1, Cck, Ripor1, Ripor3, Rnase4,
Rnf125, Rnf39, Rnf43, Rorc, Rpgr, Rpl10a, Rpl15, Rpl17, Rpl18a, Rpl22, Rpl22l1, Rpl23a, Rpl26, Rpl3, Rpl34, Rpl36a, Rpl7, Rpl9, Rprd1a, Rprd2, Rps14, Rps15a, Rps24, Rps3a1, Rps4x,
Rps6ka5, Rpusd4, Rspry1, Rxfp4, S100a1, S100a10, S100a4, S100a6, Samd14, Sars1, Scfd1, Scn3a, Scn8a, Scpep1, Sdc3, Sdcbp2, Sdr39u1, Sec24c, Sec24d, Sec63, Selenok, Sema4b, Sema4g, Sema5a, Septin10,
Septin6, SERF1B, Serinc5, Serpine1, Sertad2, Sertad3, Sesn1, Sesn2, Setdb1, Sfi1, Sft2d2, Sfxn3, Sgms2, Sh2b3, Sh2d3c, Sh3bgrl, Sh3d19, Sh3kbp1, Sh3tc1, Sh3tc2, Shc1, Siae, Siglec15, Sil1, Sirt5,
Six5, Sla2, Slc10a7, Slc12a6, Slc1a4, Slc22a4, Slc22a5, Slc25a30, Slc25a37, Slc25a4, Slc27a1, Slc27a3, Slc2a1, Slc2a9, Slc35d2, Slc36a4, Slc37a4, Slc38a7, Slc39a14, Slc3a2, Slc41a3, Slc44a2, Slc4a8, Slc50a1, Rft1,
Slc66a3, Slc6a9, Slc7a1, Slc7a5, Slc7a7, Slc9a5, Smarcc2, Smg6, Smim14, Smim3, Smim7, Snapin, Snx14, Snx21, Snx24, Snx25, Snx33, Snx5, Soat2, Socs6, Sorbs3, Sorcs2, Sord, Sparc, Spata13,
Spidr, Spmip4, Spred3, Spry2, Sptan1, Sptbn2, Sqor, Src, Add1, Srgap3, Sri, Srp72, Ssc4d, Sspn, Ssr4, Stab1, Stap2, Stard9, Stc2, Sting1, Stk24, Stom, Stoml1, Ston1, Styk1,
Sufu, Sugp2, Sugt1, Sun2, Supt20, Supt3, Syde1, Syne2, Syne4, Synj2, Synpo, Syt8, Tacc2, Tbc1d2, Tbc1d22a, Tbc1d31, Tbce, Tbl1xr1, Tbx15, Tcf7l2, Tcim, Tcn2, Tdrd3, Tecr, Tet2,
Tfap2c, Tfdp2, Tgfb3, Tgif1, Thnsl2, Thtpa, Ticam1, Timp2, Tk2, Tkt, Tlcd1, Tlcd2, Tle2, Tlr5, Tmc4, Tmem106c, Tmem121b, Tmem131l, Tmem14a, Tmem161a, Tmem167b, Tmem171, Tmem175, Tmem218, Tmem266,
Tmem40, Tmem43, Tmem61, Tmem71, Tmem86a, Tmem98, Tnfaip2, Tnfaip8l1, Tns2, Tom1l1, Tom1l2, Tor4a, Trabd2b, Traf1, Traf3ip2, Trappc12, Trerf1, Trib3, Trim35, Trip6, Trmt1, Trpt1, Tsc22d3, Tshz1, Tslp,
Tspo, Tspyl1, Tspyl4, Ttc21b, Ttc38, Ttc5, Ttc8, Ttll10, Tubgcp2, Tulp4, Tusc3, Txndc12, Txnrd2, Uap1l1, Ubac2, Ube2d2a, Ube2e2, Ube4b, Ubr2, Ugdh, Ulbp1, Ulk2, Unc13a, Unc13d, Upp1,
Usp11, Usp22, Vamp1, Vamp2, Vcam1, Vcl, Vdac2, Vezt, Vhl, Vill, Vim, Vldlr, Vps41, Vwa8, Wars2, Washc3, Wdfy2, Wdr19, Wdr33, Wdr41, Wdr45, Wdr59, Wdsub1, Wls, Wnt10a,
Xbp1, Xkr5, Xpa, Ypel1, Ypel4, Zbtb4, Zc2hc1a, Zcchc14, Zcchc24, Zdhhc1, Zdhhc2, Zdhhc20, Zer1, Zfand1, Zfhx2, Zfp239, Zfp28, Zfp467, Zfp516, Zfp524, Zfp532, Zfp608, Zfp639, Zfp687, Zfp704,
Zfp827, Zfp90, Zkscan17, Zmiz1, Zmym3, Zmynd11, Zmynd8, ZNF169, ZNF221, ZNF236, ZNF395, ZNF397, Zscan26, Zscan29, Zswim8, Zyx, Zzz3

Set: GSE166536 1 V 2 DOCETAXEL MOUSE
Study: GSE166536
